# HCK.RET CPC002 HA1E 24H:BRD-K47598052-001-06-7:10

Organism: Homo sapiens
Source: KEA3, L1000FWD kinase drug targets library
Content: genes that change under drugs that target the kinase (L1000)

Genes (460):
A2M, ABCC4, ABHD2, ACSL3, ACTA1, ACTG2, ADGRG1, ADGRG6, ADM, ADORA2B, AGT, AKR7A2, ALCAM, ALDOA, ALDOC, ALOX5, ANGPT1, ANGPTL4, ANKRD11, ANOS1, ANPEP, ANXA4, ARHGEF2, ASB13, ASPN,
ASRGL1, ASS1, ATF3, ATG12, BANP, BCAT1, BCL7A, BDNF, BEX1, BHLHE40, BHLHE41, BNIP3, BOP1, BTBD3, BZW1, C1QA, C1QB, C1R, C1S, C2CD5, C3, C5, CADM1, CALML5, CARHSP1,
CASP1, CASP7, CAST, CCL2, CCND1, CCND2, CCNE2, CCR7, CD24, CD4, CD44, CD79A, CDC7, CDK7, CDKN1A, CDKN2A, CDKN2C, CEACAM7, CEBPD, CELSR2, CES1, CFB, CHD9, CHI3L1, CHMP2A,
CHMP2B, CHORDC1, CKAP4, CLDN18, CLTB, CNN1, COBL, COL15A1, COL3A1, COMP, COPB1, CPD, CRLF1, CRTC3, CTSE, CXCL10, CXCL5, CXCL6, CXCL8, CYB561, CYBA, CYCS, CYP51A1, CYTH1, DARS1,
DCPS, DDX21, DEGS1, DHCR24, DHCR7, DNAJB6, DPP4, DSE, DUSP6, E2F2, EBP, EDEM1, EFEMP1, EFNB3, EIF1AY, EIF2AK2, EIF3B, ELL2, ELOC, ELOVL1, EMP1, ENO1, EP300, EPHB2, EREG,
ERGIC2, F12, FABP1, FADS1, FAM171A1, FANCI, FAS, FASN, FBLN1, FBN1, FBP1, FDFT1, FEZ1, FGFR2, FHL1, FKBP11, FKBP14, FKBP1B, FOLR1, FOSL1, FRY, FTH1, FZD7, GAA, GADD45B,
GALC, GALNT10, GALNT7, GARS1, GAS6, GBE1, GBP2, GGH, GHITM, GLIPR1, GMFB, GNAQ, GOLGA8B, GOLT1B, GPNMB, GPX2, GSE1, GSTA4, GSTK1, GSTZ1, H2AZ2, H2BC12, H2BC12L, HADH, HAS2,
HERPUD1, HES1, HK2, HLA-B, HLA-C, HLA-E, HLA-F, HLA-G, HMGCR, HMGCS1, HMOX1, HNRNPD, HOXB6, HOXC6, HSD17B2, HSP90AB1, HSP90B1, HSPA2, HSPA9, HSPD1, IDH2, IDI1, IDO1, IER2, IER3,
IGF2BP3, IGFBP3, IGHM, IL11, INHBA, INPP4B, INSIG1, ITM2B, JCHAIN, JUN, KDELR2, KDM3A, KHDRBS3, KLF2, KLHL41, KLK11, KRT81, LAMA3, LAMP1, LCN2, LDLR, LGALS8, LIF, LOX, LPAR2,
LPAR6, LPIN1, LRIG1, LRRFIP1, LXN, LYZ, MAFF, MAGI2, MAGT1, MALL, MAN1C1, MAOA, MAOB, MAP1LC3B, MAP2K3, MAPT, MARCKS, MB, MCFD2, MGLL, MGP, MIR22HG, MMP7, MOB4, MOK,
MPPED2, MPZL2, MRTFB, MS4A1, MSMO1, MTA1, MTDH, MTHFD1, MX1, MXRA5, MYH10, MYL1, MZT2A, NAA15, NAB1, NDUFB1, NEDD4L, NEFH, NFKBIA, NGRN, NID2, NMU, NNT, NQO1, NR3C1,
NRCAM, NSDHL, NUSAP1, NVL, NXN, ODC1, OPTN, P4HA1, P4HA2, P4HTM, PAX5, PAX8, PBX1, PCK1, PCMTD2, PCOLCE2, PCP4, PEA15, PECR, PFKL, PFKP, PGAM1, PGK1, PHLDA1, PHLDA2,
PIK3C2B, PITX2, PKM, PLA2G2A, PLAAT3, PLAAT4, PLAGL1, PLAGL2, PLBD1, PLCB4, PLIN3, PLLP, PLOD2, PLS1, PLSCR1, PMEPA1, PNMA8A, POLD3, POPDC3, PRC1, PRDX2, PRKACB, PRKD3, PROM1, PRPS1,
PRSS8, PSMB8, PSMB9, PTGIS, PTGS2, PTPRC, PTPRD, PTPRN2, PTTG1, PUF60, PWP1, PXMP2, PYCARD, PYCR1, RAB15, RABGGTB, RAC1, RAPGEF5, RARRES1, RASGRP1, RBBP8, RDH11, RGS2, RGS5, RIOK3,
RIT1, RPL38, RPS4Y1, RRAS2, RRBP1, RUBCNL, S100A10, S100A8, S100A9, S100P, SALL2, SCGB1D2, SCGB2A2, SDC1, SEL1L3, SEPTIN6, SERPINA1, SERPINA6, SERPINB2, SERPINE1, SERPINE2, SERPINF1, SFRP1, SFTPC, SLC16A3,
SLC26A3, SLC38A1, SLC39A4, SLC7A11, SLC7A5, SMAD3, SNAI2, SNX11, SOD2, SORBS1, SOX9, SPAG4, SQLE, SRC, SRP72, SRPX, ST3GAL5, STAT1, STK17A, STK26, SULF1, SULT1C2, SYNM, TACSTD2, TAP1,
TAPBP, TARS1, TCEA2, TCF7L2, TCFL5, TFAP2A, TFAP2B, TGFBI, THBS1, TIMP3, TIMP4, TM4SF4, TMBIM6, TMED3, TMEM106C, TMSB15A, TMSB15B, TNFAIP2, TNFRSF11B, TNFRSF12A, TNFSF10, TNNC2, TOP1, TOX3, TPBG,
TPM1, TPM2, TPM4, TRIM13, TRIM14, TRIM29, TSPAN4, TSPAN5, TUBA4A, TUBB2A, TUSC3, TXNIP, UAP1, UBA7, UBE2L6, UCP2, UFM1, UGDH, UGT2B17, VAMP1, VASH1, VAT1, VCAM1, VEGFA, VNN1,
VPS4B, WASHC4, WDR1, WT1, XIST, YBX3, YME1L1, YWHAE, ZC3H15, ZFP36L2
